# Nialamide

Organism: Homo sapiens
Source: Enrichr library LINCS L1000 Chem Pert Consensus Sigs
Set type: genes differentially expressed after treatment with a drug or compound
Resource: https://maayanlab.cloud/sigcom-lincs/#/Download

Up-regulated or higher (249):
A2M, ACAA2, ACAT1, ACKR3, ACSM3, ACTB, ADA2, ADAM10, ADCY1, ADGRE5, ADI1, AFP, AGT, AHSG, AKAP7, ALB, ALDH1A2, ALDOB, APEX1, ARHGAP17, ARHGAP32, ARHGDIB, ARNT2, ARTN, ASRGL1,
ATP1A1, ATP6V1D, AZGP1, AZU1, BANK1, BEX1, BLNK, BSG, BTK, C2CD5, CA2, CAV1, CCL2, CCL21, CCNB2, CCR2, CD19, CD1D, CD38, CD69, CD79A, CD96, CDC20, CDC25B, CENPF,
CHN1, CKS1B, CLMN, CLSTN1, COCH, COG7, COL15A1, CTSC, CTSG, CXCL1, CXCL12, CXCL2, CXCL3, CYFIP2, CYP1B1, DCT, DGKD, DIAPH2, DLD, DLK1, DMXL2, DOCK10, DPYD, DST, ENAH,
ENPP2, ENTPD1, ESPL1, FA2H, FASN, FCMR, FGF13, FGL2, GABBR1, GABRE, GAL, GALNT3, GCH1, GLG1, GOLGA8A, GOLGA8H, GPI, GRIA2, GSTA1, HIP1R, HK2, HLA-DQA1, HMGB1, HOMER2, HOXC6,
HS2ST1, IARS2, IFITM1, IFITM3, IGFBP5, IGLL1, IMPA2, IQGAP2, ITGA4, ITGB7, ITM2C, JAM3, JARID2, JCHAIN, KANK2, KLRB1, KRT15, LAPTM4B, LEF1, LGALS3, LGALS3BP, LIN28A, LRIG1, LSM5, MAFB,
MAN2A1, MCOLN1, MDFIC, MED24, MELK, MGP, MICU2, MPO, MPZL2, MS4A3, MYO1D, MZB1, NBPF10, NCAPD2, NELL2, NHERF1, NID1, NPTX2, NPY1R, NR3C1, NSG1, NT5DC2, NTS, OLFM4, OPN3,
ORC1, OSBPL8, OSR2, OXA1L, P2RX5, PAK1, PAX5, PDE2A, PDE8A, PDGFD, PEG3, PGAM1, PI3, PLAC8, PLK1, PLSCR3, PMEL, PODXL, POLE, POU2AF1, PRAME, PRKCB, PROM1, PRPF3, PSMA2,
PSRC1, PTBP2, PTGER3, PTK2, RAB38, RAPGEF5, RARRES2, RBM3, RBM34, RCAN1, REC8, REG1A, RGS5, RNASE2, RNASE3, S100A7, SAMHD1, SAP30, SCGB1D2, SCPEP1, SELENBP1, SELENOP, SEMA4D, SERPINA1, SERPINA3,
SERPINA5, SERPINI1, SFRP1, SIDT2, SLC19A2, SLC25A13, SLC29A1, SLC35A3, SLC39A6, SLC5A6, SLC6A8, SMYD2, SNX10, SORBS2, SOX11, SP3, SPAG5, SPTSSA, SRPK2, SSBP2, ST6GAL1, STAR, SUCLA2, SUN1, TARDBP,
TCERG1, TCL1A, TCN1, TF, TFF1, TMEM131, TMEM131L, TMEM132A, TOX3, TPBG, TRIB2, TRIM2, TYRP1, UBE2J1, UGP2, USP10, VAMP1, VSNL1, WASHC4, WDR7, XK, ZDHHC11, ZNF217, ZNF318

Down-regulated or lower (249):
ABCC3, ABCC4, ADAM12, ADGRG2, ADH5, ADORA3, AK1, AKIRIN1, ALDH3A1, ALOX15B, ANGPT1, ANOS1, APOBEC3G, AQP3, AQP4, AREG, ARSJ, ASS1, ATF3, ATF4, ATP2A2, ATP7A, BAD, BAX, BEX3,
BICC1, BIN1, BMP2, BMP7, BTG3, CACNA1A, CALCRL, CAMKK2, CARMIL1, CBS, CD163, CD84, CDH6, CEBPB, CEMIP, CHAC1, CHI3L1, CKM, CLEC7A, CLIC5, CLTB, CMTM6, COL10A1, COL11A1, COL2A1,
COPZ2, CRELD2, CRK, CRYAB, CSRP3, CTBP2, CTSB, CXCL10, CYB5A, CYP4B1, DAB2, DAPK1, DCUN1D4, DDIT4, DDX3Y, DIPK1A, DKK1, DNAJA1, DNAJB1, DOCK4, DOK5, EDF1, EDN1, EDNRA, EFNB2,
EHF, EIF4EBP1, EPYC, EXPH5, EYA2, FABP4, FABP7, FAM107A, FCER1G, FLRT3, FN1, FOXC1, FOXG1, FPR1, FST, FTH1, GFAP, GGH, GGT1, GNA15, GNAS, GOLT1B, GPX1, GPX2, GPX3,
GPX7, HERPUD1, HMOX1, HOPX, HPGD, HPGDS, HPSE, HS3ST1, HSPA1A, HSPA6, HTATIP2, HTRA1, IER5, IL1R1, IPO7, ISG15, KCNJ15, KCNJ16, KDELR3, KDM5D, KLF6, KLF9, KRT13, KRT14, KRT19,
KRT7, LAMP3, LIMCH1, LPL, LPP, LYPD1, MAFF, MARCKS, MBOAT7, MCUR1, MEF2C, MICAL2, MID1, MLLT11, MLPH, MMP1, MMP7, MORC4, MOXD1, MSLN, MSR1, MT1M, MYBPC1, MYL1, MYL2,
MYLK, MYOZ2, NEBL, NEDD4L, NLRP2, NMRK1, NNMT, NOTCH1, NPR3, NR1D2, NR4A1, OGFRL1, P4HA1, P4HTM, PAPSS2, PDE4DIP, PGM3, PHC2, PIN4, PKIA, POPDC3, PPP1R15A, PPP1R3C, PSMB8, PSMB9,
PSMD10, PTN, PTPRM, QPCT, RABAC1, RALA, RCN1, RECQL, RGCC, RGS2, RGS4, RNASE1, RPS4Y1, RUNX1, S100A2, S100A6, SAR1A, SDC4, SEL1L3, SFTPB, SGPL1, SIK1, SLC16A4, SLC1A3, SLC38A1,
SLC7A11, SLCO2B1, SLN, SMPX, SNAP25, SOWAHC, SPATS2L, SPINK1, SPOCK2, SPP1, SPRED2, SQSTM1, SRGN, SRPX2, SRR, STC2, SYNC, SYNM, SYT17, TCEAL9, TCTA, TEAD1, TGFBI, TGM2, THBS1,
TIMM22, TM4SF1, TMEM50B, TNFAIP3, TNFAIP6, TNFRSF10B, TNFSF4, TNNC1, TNNT1, TPM3, TRAM1, TREM2, TSEN34, TSPAN4, TSPO, TTN, TXLNA, TYROBP, VAMP8, VSIG4, WIPI1, WWC1, ZBTB38, ZFPM2
